# Bosentan (hydrate)_HepG2/C3A

Organism: Homo sapiens
Source: Harmonizome dataset Tahoe Therapeutics Tahoe 100M Perturbation Atlas
Set type: drug perturbation
Association: gene-drug perturbation associations by differential expression of gene following drug perturbation
Measurement: gene expression by RNA-seq

Bosentan (hydrate) perturbation in HepG2/C3A cell line (Tahoe Therapeutics)

Increased expression (100):
APOB, ERRFI1, SERPINE1, FNDC3B, PLOD2, ELL2, TF, PLCB1, AFDN, HSP90AB1, LRMDA, GBE1, RBM39, ARHGAP9, SORL1, ERO1A, SPTBN1, JMJD1C, ITGB1, DCBLD2, RALGAPA2, DSPP, GPAM, BIRC6, DOCK4,
PTPN12, PLEKHA1, EML4, DENND4A, MDM2, SVIL, ACSL4, YAP1, RB1CC1, KDM3A, ABTB3, ACTR3, ZNF292, TBC1D8, SESTD1, MAP4K4, KDM1A, RERE, NCKAP1, EIF3A, TBL1XR1, KIF5B, PTP4A1, CRLS1, ABCA5,
ACSL3, LRRTM4, FCHSD2, HIF1A, SPAG9, TM9SF3, SPATS2L, B4GALT5, SOS1, TRIM26, EEF1A1, MBNL3, KDM7A, USP47, ITGB5, FHIP1A, JAK1, ZMYND8, MED13L, ZEB1, SETD2, INSIG2, MED13, PHF3, ATP13A3,
YME1L1, IGF1R, PSME4, FN1, DHX15, BTAF1, BBX, GNAQ, NRIP1, PRAG1, MRTFA, ELF2, PTK2, CDK19, CNOT2, RLF, ADAM10, VEGFA, NIPBL, EGLN1, IMMP2L, MALT1, LRRC1, UBQLN1, MAP4K3

Decreased expression (100):
- IGF2 (insulin like growth factor 2)
- MT2A (metallothionein 2A)
- SERPINA1 (serpin family A member 1)
- RPL37A (ribosomal protein L37a)
- RPS6 (ribosomal protein S6)
- TPT1 (tumor protein, translationally-controlled 1)
- SERPINA3 (serpin family A member 3)
- RPS19 (ribosomal protein S19)
- RPS12 (ribosomal protein S12)
- RPS8 (ribosomal protein S8)
- FTL (ferritin light chain)
- TIMP1 (TIMP metallopeptidase inhibitor 1)
- RPL35A (ribosomal protein L35a)
- RPLP1 (ribosomal protein lateral stalk subunit P1)
- IGFBP1 (insulin like growth factor binding protein 1)
- AKAP12 (A-kinase anchoring protein 12)
- TMSB10 (thymosin beta 10)
- RPLP2 (ribosomal protein lateral stalk subunit P2)
- RPS3 (ribosomal protein S3)
- C3 (complement C3)
- AHSG (alpha 2-HS glycoprotein)
- RPL26 (ribosomal protein L26)
- RACK1 (receptor for activated C kinase 1)
- PDLIM5 (PDZ and LIM domain 5)
- GAPDH (glyceraldehyde-3-phosphate dehydrogenase)
- RPS27A (ribosomal protein S27a)
- RPL11 (ribosomal protein L11)
- RPL12 (ribosomal protein L12)
- APOA2 (apolipoprotein A2)
- HMGA1 (high mobility group AT-hook 1)
- RPL23 (ribosomal protein L23)
- RPS13 (ribosomal protein S13)
- RPL9 (ribosomal protein L9)
- RPS14 (ribosomal protein S14)
- INTS6 (integrator complex subunit 6)
- RPS24 (ribosomal protein S24)
- RPL31 (ribosomal protein L31)
- RPL37 (ribosomal protein L37)
- RPL5 (ribosomal protein L5)
- MARCKS (myristoylated alanine rich protein kinase C substrate)
- GNAS (GNAS complex locus)
- RPL34 (ribosomal protein L34)
- GPC6 (glypican 6)
- VCL (vinculin)
- RPL27 (ribosomal protein L27)
- RPS29 (ribosomal protein S29)
- ACTG1 (actin gamma 1)
- RPL19 (ribosomal protein L19)
- RPS21 (ribosomal protein S21)
- RPS17 (ribosomal protein S17)
- NDRG1 (N-myc downstream regulated 1)
- RPL17-C18orf32 (RPL17-C18orf32 readthrough)
- RPS27 (ribosomal protein S27)
- RPL18 (ribosomal protein L18)
- RPL36 (ribosomal protein L36)
- RPL36A (ribosomal protein L36a)
- RPS10 (ribosomal protein S10)
- S100A9 (S100 calcium binding protein A9)
- RPL28 (ribosomal protein L28)
- PTMA (prothymosin alpha)
- ANKRD1 (ankyrin repeat domain 1)
- ASPH (aspartate beta-hydroxylase)
- HM13 (histocompatibility minor 13)
- APOA1 (apolipoprotein A1)
- APOE (apolipoprotein E)
- AMBP (alpha-1-microglobulin/bikunin precursor)
- B2M (beta-2-microglobulin)
- RPLP0 (ribosomal protein lateral stalk subunit P0)
- GPC3 (glypican 3)
- CST3 (cystatin C)
- RPS16 (ribosomal protein S16)
- RPS25 (ribosomal protein S25)
- RPL30 (ribosomal protein L30)
- GK (glycerol kinase)
- DDIT4 (DNA damage inducible transcript 4)
- NABP1 (nucleic acid binding protein 1)
- GMDS (GDP-mannose 4,6-dehydratase)
- PSMA7 (proteasome 20S subunit alpha 7)
- APOC1 (apolipoprotein C1)
- RPS4X (ribosomal protein S4 X-linked)
- NPAS2 (neuronal PAS domain protein 2)
- NAP1L1 (nucleosome assembly protein 1 like 1)
- PABPC1 (poly(A) binding protein cytoplasmic 1)
- LOC112694756 (uncharaterized LOC112694756)
- TIMP2 (TIMP metallopeptidase inhibitor 2)
- KIF21A (kinesin family member 21A)
- RPS23 (ribosomal protein S23)
- FAM107B (family with sequence similarity 107 member B)
- RPL32 (ribosomal protein L32)
- RPL38 (ribosomal protein L38)
- RPL10A (ribosomal protein L10a)
- RPS5 (ribosomal protein S5)
- EXT1 (exostosin glycosyltransferase 1)
- MAP1B (microtubule associated protein 1B)
- RPS11 (ribosomal protein S11)
- UGDH (UDP-glucose 6-dehydrogenase)
- CAP1 (cyclase associated actin cytoskeleton regulatory protein 1)
- H1-0 (H1.0 linker histone)
- RPL7 (ribosomal protein L7)
- SLC9A1 (solute carrier family 9 member A1)
